Silenced gene: CASD1
Species: Homo sapiens
Database: CM4AI KOLF21J CRISPRi Gene Perturbation Atlas, Harmonizome

Up-regulated genes (310):
LCP1, NFE2L3, PRRT1, TMIGD2, PLP2, TAF9B, ZFP57, TRPC3, DNALI1, IP6K3, LILRB5, LACC1, B3GNT9, DMRTA1, IL1R1, RARB, SYT15B, EPCIP, PRSS53, COG6, CPA4, ZNF658, RAB25, TNFSF13, MAB21L2,
ADCY9, ZFHX3, TEX12, PDCD6, DNAAF19, SIGLEC5, TMEM220, KBTBD12, CUL7, LMBRD2, MTF2, LAIR1, TMEM200C, PSMG2, ZMYND15, FNDC1, IL1RN, KLK11, KRT39, RCSD1, GRAMD2A, RAB9B, IFFO2, CRYBA1, SPATA22,
CRIP2, NXPH3, PDE6A, RGL4, PRCD, IKZF3, PRAP1, TMC2, UNC93A, GPC4, VN1R1, GSC, CHSY3, SLC34A2, SIGLEC10, SFXN3, ITIH2, DCP1A, MAMSTR, DDTL, DRC10, RYR3, CPM, CD274, PACRGL,
GLRA3, LYVE1, GCOM1, LEKR1, SP1, CLDN11, COLEC10, RLIM, KIAA2012, ASIC4, ITPRIP, GZMM, OPRM1, CADM3, STARD8, TSPAN16, UBL7, CTSO, IL17REL, SPTB, ANAPC2, TNNI3K, PVRIG, GH2, CHIC2,
C10orf67, CFAP53, SCARA5, MATN4, TCAF2, PCDHA2, TPPP2, SRSF5, UTS2B, RGPD5, IKBKG, CYP26A1, ROCK1, CYP3A43, HSPB2, MAP1A, CYP46A1, TGFB3, CACNA1S, ZNF534, EXOC3L1, SHISAL2A, HSPA13, SPDYE12, FCER1G,
RDH16, S1PR5, LIPJ, FAM229A, CXCL13, MATCAP2, TMPRSS5, S100Z, ADM, YARS1, ABCC9, ACSM1, SLA2, ANG, HELLS, HLF, SHANK1, C15orf62, PYGO1, GTF2IRD1, DDC, MYOT, SLC14A1, DNAH12, CBX8,
CCDC121, FBXO38, CDCA5, BARHL2, RIBC2, THEM6, SPMIP9, HEATR9, LGR6, MUC16, ZNF394, NLRP6, ANKRD11, PCDHB4, TAMALIN, ATG4A, HRH4, RIBC1, PNMA2, ZNF524, ARMC5, PKHD1L1, ABCC3, CARD10, BTBD16,
LRP1, SFRP4, PNLDC1, FBXO40, FANCF, RMP64, MAP3K3, FNDC11, PGLYRP3, KCNK13, SLITRK4, SNX31, SMOC1, CGREF1, FKBP5, NCOA2, MAPKAPK5, MYOM3, MCOLN3, TMEM61, GDNF, ZNF324, LRRC61, CYP2C19, CCDC17,
HGD, PRDM7, UFC1, TRIM72, PRICKLE4, AQP5, HYAL3, ALLC, NDUFB9, PPP1R12C, AKNAD1, SLC5A8, CCDC68, MARCHF11, DDX55, C11orf87, PLXNB3, SPINK9, KIRREL2, NCCRP1, MINDY1, CCDC39, CCNI, KRTDAP, NFKB2,
CIST1, ERN2, KCTD19, LMLN, GUCY2D, CYP11A1, NUTM2D, TFF3, SLC37A2, DCUN1D5, RGPD1, FBXL6, CTCF, MIA, ASB14, SMTNL1, PLCXD3, DYNLRB2, PAX7, SPATA12, COL26A1, SPMIP10, KCNRG, SCN2A, SERPINA5,
OXT, MSANTD1, NOL8, TUBB1, TCF24, KLHDC8A, HCFC2, MRPL53, ZFP92, CHIA, SCRG1, INSL6, LY6L, MUSK, PDZD9, CSNK2A3, CBLIF, CD52, FAM151A, SLC5A12, IFIT2, ZNF804A, CFAP73, NYX, CSRNP1,
ZNF408, ARHGDIB, RERGL, GUCA1A, GET4, KIFC3, ORM1, TNS2, SRI, ADCYAP1R1, HGF, FKBP6, SGMS2, NOXRED1, ACP5, DDX53, DNAH6, LGALS12, SAE1, FPR2, CSDC2, MCCC1, ATP1A4, DYDC1, NICOL1,
S1PR1, POLR3A, DEUP1, ACTG2, FUBP1, PTBP3, GPX2, CD68, STAB1, SCTR
